Organism: Homo sapiens
Source: Harmonizome dataset Carcinogenome Chemical Perturbation Carcinogenicity Signatures
Set type: small molecule perturbation
Association: gene-small molecule perturbation associations by differential expression of gene following small molecule perturbation
Measurement: gene expression by L1000 assay

Increased expression (655):
TXNRD1, TICAM1, RELB, FHL2, STX1A, ABHD4, HMOX1, CHIC2, PTGS2, MTHFD2, AARS1, LOC128125814, KLHL21, SQSTM1, DYRK3, TNIP1, DNAJB2, RAP1GAP, PPP1R15A, RALA, ANO1, ATF3, OXSR1, KCMF1, MAFG,
CTSL, FOSL1, PLEKHM2, CEBPG, PMAIP1, WIF1, PLA2G15, HBEGF, KCTD5, IST1, SLC35B1, DCP1A, MYL9, TP53BP2, NCK2, GFPT1, ATF4, FIP1L1, RIPOR1, ALAS1, RRAGC, GARS1, SLC3A2, ITCH, TMBIM1,
RSRC2, VAT1, PDGFA, GLRX, NFKBIE, HDLBP, LARP6, HERPUD1, ECD, AKAP17A, TRIB3, STX5, IFRD1, AFF4, MARK4, SLC9A1, CSGALNACT2, RAB11FIP5, DUSP8, CLK3, JUN, NFKB2, HCFC2, P4HA2, ABL2,
MAP1LC3B, CDC34, NCOA3, UBAP1, CDPF1, NPC1, TFG, HSPA5, SNAP25, SMURF1, DAPK3, SPAG9, DNAJB9, RAB8B, SETD5, EGR1, AP1G1, TCP11L1, TERF2IP, SERPINE1, GPC1, DLGAP4, ARHGEF2, KEAP1, IER3,
ZYX, MAFF, GABPB1, RLF, GNA15, SERTAD2, CCNA1, TLK2, SLC1A4, SNX11, ID2, GSK3B, PLK3, PARP6, SH3BP5, SDC4, TMEM40, CYTH2, KLF7, CARS1, YY1AP1, MAP4K4, IL1B, DDB2, NR1D1,
RNF126, RND1, NUP58, ARMCX3, CYP1A1, RHOG, MGLL, NFKBIA, TFE3, AEN, FNBP4, MYO5A, TRIB1, INPP1, KLF6, MMAB, FOXJ3, BAMBI, EVA1B, BNIP1, EEIG1, RAB23, SAP30BP, TUFT1, TRIP10,
EPHA2, ULBP2, EIF2B2, PPARG, AFTPH, ABCC5, GID4, OSER1, ACTN4, IKZF5, EIF2AK3, SLC7A11, PYCR1, PCGF1, YTHDC1, BCL7B, CYTH3, TPM4, BMP2, IGFBP3, NOTCH1, VPS4A, KDM5A, LIN37, RIOK3,
ZRSR2, SEC61B, MYO10, CXCL3, PLEKHO2, MKLN1, R3HDM4, CSF2, FRS2, ELF4, CCDC92, ZFPM1, JUND, ZBTB43, NR2C2, PHLDA3, DNAJB4, DUSP10, GCC1, UIMC1, RBM6, RAB11FIP1, SQOR, NDEL1, GAREM1,
SNW1, CLIP4, STK10, UPP1, ASNS, PALLD, PLAUR, RGS20, CALU, ANKRD11, MLPH, ARCN1, PRKAB1, WAC, NUPR1, SOX9, RASAL2, FAT1, RUSC2, PEA15, FTL, ZFP36, FOXO3, CD55, CUX1,
SPATA2L, GPER1, YARS1, GNAI1, SH3GL1, NQO1, IRF1, ZPR1, RAB9A, ZC3H12A, TNFRSF12A, UBXN7, ZNF385D, HYOU1, TOLLIP, ACBD3, PPP1R13L, TBC1D1, MYDGF, CEMIP2, HS1BP3, RTN4, LRRC8E, CCL2, ARL8B,
STRN4, MAPKAPK2, ATG13, AGTPBP1, KTN1, LOC128031832, C6orf89, TBX2, SMARCB1, ZMYM5, EIF1, LAMB3, ABTB2, LRRFIP1, PPP2R5B, HDAC5, PPP3CC, IGF2BP2, CORO1C, KMT5A, MAP7D1, LGALSL, TNFSF9, CAP1, S100P,
AGFG1, TBPL1, TNFAIP3, GOLT1B, MACO1, CXCL8, TIMP2, SERPINB2, TLE1, RNF103, POLD4, FICD, KRT34, BAG3, KCNK1, HRAS, KBTBD2, VEGFC, UBXN6, ATP6V0B, SMTN, CHAC1, TGFB1I1, RIPK2, PHGDH,
DNAJC3, ETS1, CDV3, NFKBIB, SLC2A1, BRAF, GADD45A, MISP, LLGL2, CHST11, TES, ZNF212, NFIL3, PNKP, HSP90B1, ISG20, CBLL1, KDM7A, RYBP, ULBP1, ELL2, LIF, TRIM25, EHD1, WBP4,
SNCA, HIVEP2, LRRC42, GAB2, SERPINB8, JMJD6, ZNF165, FBXW7, H1-0, GMEB2, KLF4, NFE2L2, PSMD2, MID1IP1, DVL1, PPCDC, ITPKC, TFF1, MAP2K3, APBA3, YJU2B, TRIP12, TESC, RNF24, FOSB,
KLHL7, NRBF2, SLC35F6, SFSWAP, COLGALT2, FERMT2, PPM1D, CGGBP1, ZNF426, AGPAT4, P2RX4, GRIN2C, ZCCHC8, TRIM23, DOCK5, PTHLH, MXD1, RABGEF1, PPP2R5E, NCS1, KLHL24, GPX2, PHKG2, UBE2H, FEM1C,
ZNF222, GDI1, KAT5, ZFAND3, PDPN, ETS2, VSIG2, AMOTL2, TANK, ZC3H7A, KIF3B, APPL2, RETREG1, UAP1L1, PRKAB2, AUP1, MEF2A, RPS6KB1, CIRSR, SPSB1, TUBB2A, ARHGEF5, MAST4, LONRF3, CLIP3,
PALM2AKAP2, TJP1, ERP29, CEP170B, IL36G, TAC1, DRAP1, TRAF6, DUSP7, USP3, RPLP2, ARPC2, GABARAPL1, COX7A1, FYN, SOWAHC, PCK2, CCDC85C, ZNF410, WSB1, MYH9, KRT33A, EIF1B, LHFPL6, SRSF4,
PI4KA, ATP6V1E1, NECTIN4, LRP10, ATP6V0C, VPS35, TSC1, ST3GAL1, SPEG, GRB10, SGCB, MUTYH, STMN2, CDKN1C, TARS1, TMEM214, CDK7, HPCAL1, IL1A, CRYAB, TREM1, DOCK6, SNAP29, INHBA, KLHL36,
MED8, KRT6B, RRAS, KDM5C, CCDC93, COL9A3, LPO, SYT1, CD82, H2BC11, HMGA1, RAB32, SARS1, RAB5A, TNPO3, FAM50A, MAP2K2, MMP3, TMEM47, CHI3L2, BBC3, CD44, SSBP2, WIPI1, FAF2,
TMEM74B, RHOH, AVPI1, CDK16, CLASRP, MNMIP1, RUNX1, TAOK3, BRD4, LRP12, SERPINB1, PSME4, VPS72, OPTN, MGAT4B, ZNF79, TTC4, P4HB, GNL2, SDCBP, NR3C1, CCDC186, MAP4K5, CRY1, EIF4EBP1,
KLC1, YAF2, BLVRB, NFKB1, GNA13, CSNK1E, XIAP, SHMT2, MED15, HDAC11, NPPB, RPN1, OFD1, SNAPC1, CEP57, BCL2L1, MYT1, NOCT, TMEM248, UGDH, CCL3L3, RALY, MAP1B, SLC12A4, ELL,
FER, THBS4, RALGDS, ADM, VPS11, PRSS8, IER5, NRIP1, CELF1, RRBP1, ARHGAP32, PPP3R1, ARFIP2, DDX19B, FBXW4, PHF20L1, GCLM, LAPTM5, SGTA, KPNA4, RAD23A, TGFBR1, CPLANE2, TNFRSF11A, RAB30,
MAP4, NECTIN2, RAB3GAP1, SIK3, ERCC1, RNF10, HINFP, BRD2, CGRRF1, MSX1, CLDN4, STATH, OLAH, ELOVL1, UBA6, TRIM13, SNX16, GDPD2, ITPRID2, PRSS22, LOC127933115, SMAD7, ALOXE3, USP36, RELA,
ATXN2, CLPB, SLC1A5, HIPK1, ZNF358, OSR2, RASSF1, IL11, BHLHE40, GNAI2, VPS37B, RCAN3, PLIN2, ELF5, HECTD3, REPS1, RPS6KA2, GABRD, PLD2, IQCB1, IGHMBP2, PRRG1, BTG1, KLC3, PRH1,
FDXR, PLEKHO1, BMAL1, PTX3, TBL2, DDR2, SMNDC1, B4GALT4, TSC22D2, KDSR, ARID5A, ZNF451, POLR3D, SCMH1, ITGA5, CARM1, SUMO4, NAA35, MANF, ZC3H15, UBC, CENPT, REXO2, ZNF23, EZR,
CADM1, MAPK8, CASC3, CACNB2, IRS1, PSMC4, SIAH1, RPL10L, PORCN, PLAGL2, SLC7A1, DDX10, OVOL1, CLIP1, CDR2L, SMURF2, YIPF2, HSPA13, MAP3K4, PXDC1, TBC1D15, PLEK2, CDKN2B, PHKG1, CLDN18,
METTL22, TBX3, PABPC4, FOXN2, ECM1

Decreased expression (674):
C1QBP, PARP1, DDIT4, POLE2, CRYZ, SGK1, B4GAT1, NT5DC2, HOXA5, DERA, TARBP1, HDAC2, PCNA, UBR7, ELOVL6, KIF20A, ISOC1, DCK, ARB2A, GET1, GLOD4, POLR1A, ADI1, IARS2, OXCT1,
CYCS, TMEM14A, TMEM109, PSRC1, CCNB2, MAT2A, LBR, RRAGA, STMN1, UQCR10, SCGB1D1, DNAAF2, MCM3, NIPSNAP1, LCMT2, CDK4, SUOX, TMEM177, C1GALT1C1, C2CD5, PCCB, TXNDC9, MYC, COG2, SLC27A3,
RANBP6, CD58, BLCAP, HAT1, TXLNA, MSMO1, BZW2, BRCA1, CETN3, ALDH7A1, NUSAP1, SLC38A10, CBR4, WDR3, HMGCR, PLS1, MCMBP, TASOR, CDC7, CCNA2, ADH5, ERI2, TSPYL4, TSFM, ACP6,
TRMT61B, KANSL1, TOP2A, PPA2, MRPS14, PEX11B, CAAP1, TRMT1L, RIOX1, RRS1, PSIP1, TMX1, ASB13, PLSCR1, HSD17B8, COA3, TMEM50A, PIGN, AGL, FANCF, TRIM6-TRIM34, NME3, DTL, MINPP1, PIMREG,
SKIC8, PFAS, PALB2, FBXO9, ABCF3, SHQ1, EFNA4, ZMYM1, DARS2, UNC119B, AURKB, GCDH, SPPL2A, ZSCAN16, ACYP1, SLC35A5, EXTL2, METTL1, OIP5, CDK1, GCA, GPD1L, ZNF544, UNG, MAD2L1,
LMNB1, PIP4K2B, TSPAN6, PRR15L, MCM6, PROS1, MRFAP1L1, CIRBP, THEM6, ZNF83, TRIP13, NAA40, HSD17B11, MYCBP, HACL2, NDN, TCTN3, IMPACT, PSME1, INTS9, GSPT2, CREG1, ZBED8, VRK1, COX16,
ALG6, HHAT, MPC2, HEXIM1, MRPL11, TRIM52, ZBED5, HSPA1A, BUB1B, HMGB3, POP5, FKBP3, QTRT2, METTL4, SLC9B2, SYNRG, TIMM8A, PCTP, POLD1, EPHX2, NASP, GEMIN4, ASTE1, PAGR1, CBX3,
TSPAN3, ARL17B, CBY1, SLC37A4, OXLD1, GINS3, ATP5MC1, METTL3, ZWINT, RPA3, ACACA, PMS1, CTSO, FASTKD3, FEN1, HIBCH, UGT2B28, PSMB8, ICE2, KIF11, MAGEF1, GLT8D1, METTL18, TYW2, MRS2,
TEFM, HOXA4, DLGAP5, INTS5, AP3M2, PCYOX1L, RUVBL1, LGALS14, KLHL9, ACY1, PPIP5K2, BBS10, RWDD3, EXOSC4, DNPH1, NLRP2B, DHRS11, TTC27, KIF4A, TTC13, ALG8, FASTKD1, WDR5B, PSMG1, SPTSSA,
TK1, HADH, CASP8AP2, NAGPA, MGST2, ARID4B, DHFR, TTC19, HMGN3, PHKB, PYCR3, SMPDL3A, HAVCR1, ZDHHC6, KIF18B, SMARCD2, SMIM8, TMEM168, WDR77, MEN1, KHDC4, URB2, AGPAT1, RPUSD2, DUT,
AAAS, JADE2, MRPL16, ZNF248, RBM14-RBM4, HOXA10, ZDHHC13, POLR2I, ZNF629, GCSH, GINS1, HACD3, CSTF2T, CCP110, RBKS, PDHB, FAM111A, PDF, GNG10, PON2, ZMYM3, GINS2, PUF60, MTG1, LRBA,
NAAA, PLGRKT, RXYLT1, FAM216A, ZC3H4, UBA3, KBTBD4, EBNA1BP2, TMEM186, RMI1, MOGAT2, PCBD1, RIDA, TMEM121, PHOSPHO2-KLHL23, ENOSF1, DDX46, OSGEPL1, CCNB1, CDCA4, EHHADH, ATP5IF1, TBC1D10C, LY75-CD302, INTS3,
NUDT6, SCCPDH, XRCC6, IFIT5, LSM5, SLC25A13, DHRS1, IVD, NLK, ASF1A, MRPL46, SLC27A2, MAT2B, QTRT1, COMMD8, TFAP4, TUSC3, ATP5PB, PIGK, PSME3, NTHL1, FMO5, CLCC1, ADO, AMACR,
FAIM, SNRNP40, HLTF, HNRNPA2B1, ACADM, BIRC5, HYAL2, THAP11, COL4A1, HELLS, TRIM68, LDHD, CPNE3, ALDOC, SLIRP, DNMT1, LYSET, ABHD14A, SNRPE, NIPSNAP2, PXMP4, AMDHD2, PRKAR2B, TSPYL1, TRAP1,
CFI, DPY19L4, SPIN2B, MDN1, PEX3, TFB2M, CSTF3, CIDEB, RCL1, TIMM9, THYN1, FAN1, CLEC16A, TM2D3, AIFM1, TMEM243, CDC23, PGRMC2, ETFB, HMGN4, UMPS, GTF2E1, AP5M1, CENPS-CORT, SORL1,
SMUG1, S100A4, MRPS30, NDUFA8, CPVL, DCTPP1, SEPHS1, RESF1, RBP1, APEX1, MCM5, GLCE, TCEAL1, FABP6, GMPR2, SUV39H1, PBK, MSH2, HMMR, GPAA1, WDR73, ATP5PF, PLA2G12A, COX11, MAGEA9B,
SDHAF3, CHCHD7, GLRX5, TTC38, LMAN2L, RCAN2, SLC35E2B, CASD1, PON3, RBM8A, LGALS3BP, EIF4A3, SLC46A3, NIF3L1, SKP1, DSCC1, POLR3K, RPP40, CPT2, SUPT16H, TMEM100, SUCLA2, ANGEL1, UBP1, PRCP,
ZNF175, MINDY1, ASPM, NIT2, TSPAN31, PEX11A, RWDD2B, METTL17, UGT2A3, VAV3, EEF1E1, ANXA2, DCLRE1A, CDC25C, HS2ST1, BCKDHB, CFAP298, ACSF2, TTC31, OAT, LEPROTL1, ABCD3, RFX5, NHLRC2, PFKM,
ADGRA3, CCNC, CD302, SLC5A6, CEBPD, SAMM50, TFAM, CKAP2, EID1, TMEM33, TMPO, CCNF, THUMPD1, UNC50, LY6E, MTHFD1, C1RL, MCCC2, RFC3, ASF1B, TMCO1, TUSC2, ZNF318, FAM50B, PTCD3,
SALL2, CSTF1, EIF2B1, CCDC47, PGAM4, ITGB3BP, CEP192, PATZ1, ITGAE, PSTPIP2, BAHCC1, DECR1, TMEM35B, SLC25A46, MIS18A, HNRNPA0, CCDC25, SERPINA2, PSME2, IPO9, PDCD6, ZNF518A, CDC45, ARF3, INTS14,
SLC25A10, DFFB, SYCP2, HNRNPM, POLR2K, POLR3E, COASY, MPHOSPH9, EAPP, COG7, PIK3R3, SEMA4D, JPT2, INPP5F, ACBD4, SOSTDC1, IFITM2, NOL11, TARDBP, SH2B1, TM9SF2, ACSM3, FBXL2, ABCE1, RAB27A,
MCUB, PGRMC1, ABHD10, SNRNP25, ERCC6L, NDUFB6, LOC100533997, LYPLA1, SLC2A6, BORCS6, BRINP3, MAGEA4, PPIC, RBM12, HPN, PBLD, TRIM14, ETV4, DHCR24, SPOCK2, COPS5, EEF2KMT, ADD3, UBXN2B, ACOD1,
SERF1A, KAT2A, ADPGK, TPMT, MAGEA11, FPGT, GATD3, GAR1, MED23, CERK, TMA16, PSMB9, APPL1, CTAG2, FBXL5, FANCI, MFF, PLEKHA8, PARG, SLC25A12, SHMT1, NUP88, AKAP11, KLRG1, GEMIN6,
TM2D1, SRSF8, KNOP1, ATF5, PRDX4, SRSF7, CISD1, SETMAR, MGAT4A, APEH, TMEM80, STARD7, TMEM165, HNRNPR, CRIPT, ARMC8, BEX3, COQ2, USP19, POLG2, HIRIP3, PPP1R3D, NOPCHAP1, SELENOT, CDK20,
E2F5, URI1, ANKRD40CL, THNSL1, BRCC3, ZNF302, PCMTD2, NUDT9, PRMT3, ZNF589, PCSK7, CYB5R5, DPY19L1, SLCO4C1, MGA, UBA7, FRAT2, ECI2, HACD2, CARD8, DNAJC15, LAPTM4B, ANAPC1, HOXA1, MRPL15,
SMPDL3B, PTPN1, PRPSAP2, G6PC3, MNAT1, TOPBP1, DCXR, NCAPD3, CYFIP1, MCAT, TSEN34, UBXN8, UBE2C, AASS, BTN3A2, SACM1L, PRIM1, NUP107, MAGEA2B, EFHC1, NDUFA7, AURKA, GRSF1, PSMB3, FAM8A1,
PRUNE1, WDR11, TIPRL, ZNF512B, CROT, NME7, NMI, GSTA4, BCS1L, ALOX15, IFITM3, GRAMD1C, SYNJ2BP, RNF5, HSPE1, ABT1, ACTR3B, DSG2, SNX10, VPS45, PSME3IP1, SYNE2, OSTM1, DNTTIP2

Set: CRCGN017_MCF10A.WT.HP_24H:M04
2,4-diaminoanisole sulfate 102.29 um perturbation at 24 h in MCF10A.WT.HP (Carcinogenome)
